Organism: Homo sapiens
Source: Enrichr library HDSigDB Human 2021
Set type: gene signatures collected for Huntington's disease research
Resource: https://www.hdinhd.org/

Genes (283):
POLR2B, PCM1, DENR, CEP350, PCBD2, LZTR1, DCUN1D1, NT5E, CD55, C1QTNF6, RPGR, IMPDH1, ANO10, RECQL, OXR1, DYRK2, PLXNA3, ZYG11B, PHIP, USP33, FIG4, ARFGAP1, UPF1, TUBG2, PIGC,
TMEM234, RSBN1L, SP4, SERPINF2, P3H1, ARHGAP25, ATP13A1, TAPT1, GALT, DNAJB12, MARK2, LEPROTL1, EIF2AK3, PAK2, TSPYL5, BCAT2, BTG1, ENOPH1, FBXL6, EIF4A2, RPS6KB1, CEP135, CD44, DDX41, RSL24D1,
S1PR1, IL6ST, TMEM255B, APBA3, COMMD3-BMI1, PAIP2, EPC1, SULT1A2, STK25, SERP1, SLX1A, NUFIP2, CNIH1, ZGPAT, FLAD1, WHR1, ARHGAP12, ASF1A, TNFRSF10C, RICTOR, BMI1, PCF11, TCEA2, CELF6, UBE2H,
HGH1, INTS6, EEF1E1, CASD1, DPM2, COCH, LONRF3, SNHG11, SCAMP2, AQP11, PPIG, LTBP4, GBA2, IDH3G, PIP4P2, TFRC, CPNE1, VPS52, USP1, SHKBP1, SULT1A4, BTN2A2, ADO, ETS1, VAMP7,
MFF, SNAPC2, ASPSCR1, CAPN7, METTL18, RCN3, TRA2A, EIF6, MRPL13, ZNF800, TNFRSF10B, MIIP, CDK2AP2, MRPL42, FOXJ3, CCNG1, BIRC6, AHCTF1, ZNF446, ANKHD1, ZNF213, ANAPC16, ATP6V1G1, SCOC, DPP7,
FAM174C, ZNF274, ARPC4, ASXL2, AP5S1, SLC25A46, NIN, NUDT16, PTCD1, PLEKHF2, CGGBP1, MCUB, ZBTB48, RAD21, PIEZO1, IFRD1, PAPOLA, YWHAQ, TNFRSF10A, SLC26A6, RPS19BP1, VBP1, SNRK, ZXDA, BTN2A3P,
TAGLN, BAG6, BNIP3, SRPRA, USP48, NCK2, CDKN2AIP, STRAP, RIPK3, SULT1A1, PPP1CC, TAOK1, RBM48, MED25, KLF9, GRIPAP1, TFPT, GPR137, RRP15, UGCG, SSH3, FAM13B, CCSER2, ELF4, DENND3,
CDC42SE2, AGO2, CES4A, PCNP, IL4R, SYNJ2, TMEM154, SPINT2, PDCD10, MRPL32, SLTM, MAT2B, RYK, GPHRA, ZNF644, STAG2, RRBP1, SCO2, MVB12B, PLEKHA1, CA11, TSEN15, NAP1L1, SEC62, NDFIP1,
LRSAM1, ZXDB, ERCC2, SLC35A3, NOP58, RASSF5, MBD6, COG4, FAM89B, BTN2A1, NCBP2L, SLC25A40, NCBP2, GNA13, KAT6B, TAB1, SULT1A3, JMJD1C, ABCE1, PPHLN1, ELF1, TBC1D2B, SEPHS1, GTPBP2, GMCL1,
R3HDM1, KLF12, GATAD2B, DYRK1A, TRIM26, UBA7, RNF123, LMBRD1, TAF5L, DEK, EXOC3, SHFL, ABCB10, MAPK6, SELENOO, MSH6, RANBP6, TRIOBP, GALK2, NAA16, MARCHF7, SMG1, LEF1, PPP4R3B, ACTN1,
FAM193B, LCLAT1, MAP4, TMEM175, GPHRB, SNX6, DDX3X, UBE2D3, NEK1, NBR1, HECTD3, OTUD4, TTC27, COX15, LRRC28, LSM5, NOL7, CD47, MARCHF2, SPIN1, TOMM20, ANKHD1-EIF4EBP3, SLX1B, PTRH1, WDSUB1,
GMCL2, TNFRSF10D, ACVR1, ZCCHC7, WDR82, B4GALT7, RAB24, FOXP1

Gene list: Genes Changed In Vehicle Treated Vs Untreated Friedreich Ataxia Patient Blood Cells GSE30933
Study: GSE30933
